Set: CPC020 MCF7 24H-digoxin-10.0
Species: Homo sapiens
Database: Enrichr library LINCS L1000 Chem Pert
Set type: genes differentially expressed after treatment with a drug or compound
Resource: https://clue.io/

Up-regulated or higher (152):
AASS, ACAP1, ADAM17, ADAM23, ADCYAP1, ALAD, ALDH3A2, AMDHD2, ANAPC5, ANKRD10, ANXA4, APBA1, API5, APOO, AQP1, ARIH1, ATP6V0A1, ATXN10, BAHCC1, BAP1, BIN1, BMP10, BRCC3, BTD, BTN2A2,
BTN3A3, C1orf35, CACNA1B, CACNA1C, CACNA1G, CASP10, CCL25, CCND2, CD44, CD59, CDH15, CELP, CEP104, CFH, CHI3L1, CILP, CKB, CLDN7, CLTB, CMC2, COX7C, CPB2, CRHR1, CSF3R, CTBP1,
CTDSPL, CWH43, CYB561, CYP46A1, CYP4A22, CYP51A1, DCTD, DDX28, DLEC1, DMWD, DNAJC2, DPM2, DTNA, ECH1, ECPAS, EDEM3, EI24, ELAC2, ELF5, EPOR, ERG, FAM149B1, FAM234B, FBXW10B, FGA,
FLJ42627, FOSL2, FOXF1, FRY, GABRB2, GM2A, GP5, GPR107, GTSE1, GUCA1A, H2BC4, HAVCR1, HCFC2, HFE, HGD, HIPK3, HIVEP3, HMBS, HNF4G, HNRNPA3, HOXD1, HTATSF1, INPP5D, ITGA2B, ITGB5,
ITIH4, JUN, MAB21L1, MBNL1, MIS18A, MLLT10, MLNR, MPIG6B, NABP1, NCAPD2, NEMP1, NPM1, NPM3, NPR2, NTRK2, NUP93, NUSAP1, OGFRL1, OTOF, OXSR1, PAX8, PKP3, PLEKHH3, PLPBP, PNP,
PPP1CC, PPP6R1, PRDM16, PSMA2, PWP1, RAD50, RBMS1, REG1CP, RGL2, RNF19B, SERPINB2, SH3BP5, SLC14A2, STK38, SUB1, TACR1, TAF1A, TALDO1, TANC2, TFPI, TLCD3A, TMEM63A, VWA7, WASHC5, ZBTB3,
ZNF16, ZNF174

Down-regulated or lower (193):
ABCD1, ABHD2, ACTL7A, ACTN4, ADAM20, ADNP2, AFM, AKAP1, AKAP10, ALDH3B1, ALDH9A1, ALDOA, ALG12, ALG8, ALPK3, AP3S2, APOC4, APOD, ARAP2, ARL6IP4, ARNT2, ARPP19, ASAH1, ASGR2, ASMT,
ASTN1, ATP2A3, ATP6V1D, ATP7A, ATP9A, ATRX, ATXN7L1, BCL6, BCLAF1, BID, BLMH, BLNK, BLOC1S1, BNC2, BRCA2, BRD3OS, C6, C6orf62, CALCRL, CALHM2, CALM3, CANT1, CARMIL1, CASKIN2, CASP10,
CCL5, CCR4, CCT5, CD33, CD3G, CD4, CDC14A, CDK13, CDK16, CDK9, CDKL3, CEBPA, CENPC, CEP135, CETN3, CHAD, CHD3, CHRDL1, CLCA1, CLDN18, CLEC1B, CLEC5A, CLIC4, CLPP, CLTB,
CNOT4, COPB2, CPOX, CRY1, CRYBB1, CSTF1, CTNNA1, CTSS, CYP2W1, DBP, DDR1, DENND3, DHX9, DRD1, DSP, DUSP10, DVL2, EFCAB14, EIF1, EIF1AX, ELAVL1, ELAVL4, ELK4, EML3, EMP1,
EVA1B, FAM135A, FAM184A, FANCA, FANCF, FBXO11, FCGR2C, FERMT2, FGFR1, FN1, FOXG1, FOXK2, FPR1, FRMPD1, FXR2, GABPB1-IT1, GALR3, GAR1, GLOD4, GNB5, GNPAT, GPR161, GPR85, GRB14, GRK5,
GRN, GUK1, HADHA, HAND2, HAP1, HFE, HIF1A, HLF, HLTF, HNRNPH1, HPN, HS3ST1, HSPA1A, IFRD2, IL6, IPO13, ITGA7, JUN, KCND3, KIT, LPGAT1, LRRC41, MBNL2, METTL4, MNAT1,
MOG, MRPL12, MSH6, NALF2, NIBAN1, NOC2L, NPEPL1, NRIP1, OXSM, PAICS, PAK6, PIGB, PMM2, POP4, PROS1, PSG3, RAB27A, RPAP1, RPS6, RPS6KA1, RREB1, RRP8, SCARB1, SHB, SKP1,
SMNDC1, SNCA, SOCS2, STAT5B, STXBP2, TDP2, TIMCC, TMEM258, TOR1A, TRAPPC6A, TRIB1, TSPAN4, TSR3, UFM1, USP14, UTP25, WDR83OS, ZSCAN2
